Organism: Homo sapiens
Source: Enrichr library LINCS L1000 Chem Pert
Set type: genes differentially expressed after treatment with a drug or compound
Resource: https://clue.io/

Up-regulated or higher (51):
ABL1 AK2 ALPG ANGPTL2 ARHGAP28 ARID5B ATP5F1D BATF C11orf71 CA12 CA4 CCDC25 CCDC59 CDC14B CLDN7 CUL9 DNAJC4 DSG2 EHD1 ELAC2 EP400 ERLIN1 ESR1 FEN1 GGA2
GINS2 GNB5 GP2 GULP1 HDAC6 HNF4G INVS JPT2 KRT31 MAGEB2 NAXD NOTCH1 PRCP PTK2B PTMA RNF34 S100A13 SHB SYK SYNGR3 UTP25 XBP1 ZNF93 ZNHIT1 ZPBP
ZRSR2

Down-regulated or lower (46):
ABI2, ACAA1, ACOX1, ANO10, APOOL, ARPC2, BBIP1, BCLAF1, BMP2K, BRD3OS, CAPG, CARHSP1, CDC14B, COPB2, CTRL, DEK, DYRK2, EI24, EIF3M, ENDOU, ENPP1, FERMT2, GABRR2, GRID2, IFNA14,
IQSEC3, KLF9, KNG1, LHX2, LINC01565, LOC644450, LYRM1, MARS1, NPAT, NYX, PLCB3, PNLIPRP2, RECK, REEP5, SHTN1, SMNDC1, SYNRG, TDRD3, TGM1, TGM2, UBR7

Set: CPC004 VCAP 6H-menadione-10.0
